Organism: Homo sapiens
Source: Enrichr library LINCS L1000 Chem Pert
Set type: genes differentially expressed after treatment with a drug or compound
Resource: https://clue.io/

Up-regulated or higher (100):
- CEP72 (centrosomal protein 72)
- EID1 (EP300 interacting inhibitor of differentiation 1)
- THAP11 (THAP domain containing 11)
- APEH (acylaminoacyl-peptide hydrolase)
- IDS (iduronate 2-sulfatase)
- CHRNA9 (cholinergic receptor nicotinic alpha 9 subunit)
- ABCA6 (ATP binding cassette subfamily A member 6)
- NOP14-AS1 (NOP14 antisense RNA 1)
- IDE (insulin degrading enzyme)
- CNPPD1 (cyclin Pas1/PHO80 domain containing 1)
- BCR (BCR activator of RhoGEF and GTPase)
- PDE4DIP (phosphodiesterase 4D interacting protein)
- SLC29A1 (solute carrier family 29 member 1 (Augustine blood group))
- NPAS1 (neuronal PAS domain protein 1)
- MLNR (motilin receptor)
- CBLL1 (Cbl proto-oncogene like 1)
- CETN3 (centrin 3)
- ASRGL1 (asparaginase and isoaspartyl peptidase 1)
- KCNK1 (potassium two pore domain channel subfamily K member 1)
- MIA2 (MIA SH3 domain ER export factor 2)
- EIF4E (eukaryotic translation initiation factor 4E)
- AOX1 (aldehyde oxidase 1)
- GREM2 (gremlin 2, DAN family BMP antagonist)
- IDH2 (isocitrate dehydrogenase (NADP(+)) 2)
- CDKN1A (cyclin dependent kinase inhibitor 1A)
- ALDH3A2 (aldehyde dehydrogenase 3 family member A2)
- VIPAS39 (VPS33B interacting protein, apical-basolateral polarity regulator, spe-39 homolog)
- DR1 (down-regulator of transcription 1)
- C5 (complement C5)
- TACC2 (transforming acidic coiled-coil containing protein 2)
- ELOVL6 (ELOVL fatty acid elongase 6)
- ZNF586 (zinc finger protein 586)
- PLSCR2 (phospholipid scramblase 2)
- NPRL3 (NPR3 like, GATOR1 complex subunit)
- ARHGAP35 (Rho GTPase activating protein 35)
- DCAF10 (DDB1 and CUL4 associated factor 10)
- CD164 (CD164 molecule)
- PRKX (protein kinase cAMP-dependent X-linked catalytic subunit)
- NEUROG3 (neurogenin 3)
- ZWILCH (zwilch kinetochore protein)
- TAF7L (TATA-box binding protein associated factor 7 like)
- AURKA (aurora kinase A)
- PRCP (prolylcarboxypeptidase)
- FGD1 (FYVE, RhoGEF and PH domain containing 1)
- ABCA5 (ATP binding cassette subfamily A member 5)
- CD200 (CD200 molecule)
- HSD17B11 (hydroxysteroid 17-beta dehydrogenase 11)
- ANP32A (acidic nuclear phosphoprotein 32 family member A)
- COL10A1 (collagen type X alpha 1 chain)
- CTBP2 (C-terminal binding protein 2)
- PLXDC1 (plexin domain containing 1)
- TNFAIP8 (TNF alpha induced protein 8)
- SRC (SRC proto-oncogene, non-receptor tyrosine kinase)
- FYN (FYN proto-oncogene, Src family tyrosine kinase)
- TCERG1 (transcription elongation regulator 1)
- CUL9 (cullin 9)
- REX1BD (required for excision 1-B domain containing)
- SLC5A6 (solute carrier family 5 member 6)
- ZWINT (ZW10 interacting kinetochore protein)
- PKP3 (plakophilin 3)
- PPP6R1 (protein phosphatase 6 regulatory subunit 1)
- GRK6 (G protein-coupled receptor kinase 6)
- KRT31 (keratin 31)
- CEP76 (centrosomal protein 76)
- POU4F2 (POU class 4 homeobox 2)
- C11orf71 (chromosome 11 open reading frame 71)
- ATG10 (autophagy related 10)
- AKR1B1 (aldo-keto reductase family 1 member B)
- IGF2R (insulin like growth factor 2 receptor)
- NPC1 (NPC intracellular cholesterol transporter 1)
- CCR9 (C-C motif chemokine receptor 9)
- SH3BP5 (SH3 domain binding protein 5)
- CDH3 (cadherin 3)
- TRIM13 (tripartite motif containing 13)
- SLC25A46 (solute carrier family 25 member 46)
- DCTD (dCMP deaminase)
- CLU (clusterin)
- SFN (stratifin)
- IKBKB (inhibitor of nuclear factor kappa B kinase subunit beta)
- DDIT4 (DNA damage inducible transcript 4)
- SMYD3 (SET and MYND domain containing 3)
- CCL18 (C-C motif chemokine ligand 18)
- ERLIN1 (ER lipid raft associated 1)
- FAM50A (family with sequence similarity 50 member A)
- DICER1 (dicer 1, ribonuclease III)
- TANC2 (tetratricopeptide repeat, ankyrin repeat and coiled-coil containing 2)
- IGFALS (insulin like growth factor binding protein acid labile subunit)
- FOXRED2 (FAD dependent oxidoreductase domain containing 2)
- ADCY1 (adenylate cyclase 1)
- LONP2 (lon peptidase 2, peroxisomal)
- GRID2 (glutamate ionotropic receptor delta type subunit 2)
- SLC27A3 (solute carrier family 27 member 3)
- DHRS12 (dehydrogenase/reductase 12)
- PPARG (peroxisome proliferator activated receptor gamma)
- SNCA (synuclein alpha)
- ACKR4 (atypical chemokine receptor 4)
- HCRT (hypocretin neuropeptide precursor)
- KNL1 (kinetochore scaffold 1)
- PLXNB1 (plexin B1)
- NABP1 (nucleic acid binding protein 1)

Down-regulated or lower (121):
- CDO1 (cysteine dioxygenase type 1)
- ALAD (aminolevulinate dehydratase)
- CCL18 (C-C motif chemokine ligand 18)
- LDAH (lipid droplet associated hydrolase)
- BCAT1 (branched chain amino acid transaminase 1)
- KHDC4 (KH domain containing 4, pre-mRNA splicing factor)
- TMEM258 (transmembrane protein 258)
- DPY19L2P2 (DPY19L2 pseudogene 2)
- HLA-DRB6 (major histocompatibility complex, class II, DR beta 6 (pseudogene))
- LAMA3 (laminin subunit alpha 3)
- IARS2 (isoleucyl-tRNA synthetase 2, mitochondrial)
- ATP2C1 (ATPase secretory pathway Ca2+ transporting 1)
- LAMA2 (laminin subunit alpha 2)
- IL1R1 (interleukin 1 receptor type 1)
- ITGB5 (integrin subunit beta 5)
- GAP43 (growth associated protein 43)
- TIMM10B (translocase of inner mitochondrial membrane 10B)
- ANXA2P2 (annexin A2 pseudogene 2)
- DPM3 (dolichyl-phosphate mannosyltransferase subunit 3, regulatory)
- ARL1 (ARF like GTPase 1)
- PAGR1 (PAXIP1 associated glutamate rich protein 1)
- BRINP3 (BMP/retinoic acid inducible neural specific 3)
- LINC01558 (long intergenic non-protein coding RNA 1558)
- MISP (mitotic spindle positioning)
- CSF2RA (colony stimulating factor 2 receptor subunit alpha)
- HLTF (helicase like transcription factor)
- ARFGEF1 (ARF guanine nucleotide exchange factor 1)
- IQGAP1 (IQ motif containing GTPase activating protein 1)
- GLYR1 (glyoxylate reductase 1 homolog)
- MELK (maternal embryonic leucine zipper kinase)
- BTF3 (basic transcription factor 3)
- DDX27 (DEAD-box helicase 27)
- AGPAT4 (1-acylglycerol-3-phosphate O-acyltransferase 4)
- ZDHHC6 (zDHHC palmitoyltransferase 6)
- ADAMTS9 (ADAM metallopeptidase with thrombospondin type 1 motif 9)
- XK (X-linked Kx blood group antigen, Kell and VPS13A binding protein)
- CCT3 (chaperonin containing TCP1 subunit 3)
- BABAM2 (BRISC and BRCA1 A complex member 2)
- ANK2 (ankyrin 2)
- AGL (amylo-alpha-1,6-glucosidase and 4-alpha-glucanotransferase)
- ALDH9A1 (aldehyde dehydrogenase 9 family member A1)
- FLAD1 (flavin adenine dinucleotide synthetase 1)
- FRZB (frizzled related protein)
- DBR1 (debranching RNA lariats 1)
- EPHA3 (EPH receptor A3)
- STAMBP (STAM binding protein)
- ERAP1 (endoplasmic reticulum aminopeptidase 1)
- COPS7B (COP9 signalosome subunit 7B)
- SATB1 (SATB homeobox 1)
- ESRRA (estrogen related receptor alpha)
- FSD1 (fibronectin type III and SPRY domain containing 1)
- CCHCR1 (coiled-coil alpha-helical rod protein 1)
- GML (glycosylphosphatidylinositol anchored molecule like)
- CXCL1 (C-X-C motif chemokine ligand 1)
- GPRASP3 (G protein-coupled receptor associated sorting protein family member 3)
- GPATCH3 (G-patch domain containing 3)
- APC2 (APC regulator of Wnt signaling pathway 2)
- ANKRD27 (ankyrin repeat domain 27)
- HNRNPH2 (heterogeneous nuclear ribonucleoprotein H2)
- LSR (lipolysis stimulated lipoprotein receptor)
- TMA16 (translation machinery associated 16 homolog)
- GBE1 (1,4-alpha-glucan branching enzyme 1)
- HGFAC (HGF activator)
- DEGS1 (delta 4-desaturase, sphingolipid 1)
- H2BC5 (H2B clustered histone 5)
- EHMT1 (euchromatic histone lysine methyltransferase 1)
- FPR2 (formyl peptide receptor 2)
- COPS8 (COP9 signalosome subunit 8)
- KRT19P2 (keratin 19 pseudogene 2)
- DRAP1 (DR1 associated protein 1)
- GDF2 (growth differentiation factor 2)
- GORASP2 (golgi reassembly stacking protein 2)
- EID1 (EP300 interacting inhibitor of differentiation 1)
- PSME2 (proteasome activator subunit 2)
- FOLH1 (folate hydrolase 1)
- C14orf93 (chromosome 14 open reading frame 93)
- CD44 (CD44 molecule (IN blood group))
- NR4A3 (nuclear receptor subfamily 4 group A member 3)
- ADAR (adenosine deaminase RNA specific)
- GFER (growth factor, augmenter of liver regeneration)
- EI24 (EI24 autophagy associated transmembrane protein)
- GABRR2 (gamma-aminobutyric acid type A receptor subunit rho2)
- CASP3 (caspase 3)
- GABBR2 (gamma-aminobutyric acid type B receptor subunit 2)
- OXCT1 (3-oxoacid CoA-transferase 1)
- GAS7 (growth arrest specific 7)
- CCL5 (C-C motif chemokine ligand 5)
- BZW1 (basic leucine zipper and W2 domains 1)
- INPP1 (inositol polyphosphate-1-phosphatase)
- EXOC6B (exocyst complex component 6B)
- NALF2 (NALCN channel auxiliary factor 2)
- CLTCL1 (clathrin heavy chain like 1)
- ELAVL4 (ELAV like RNA binding protein 4)
- AZGP1 (alpha-2-glycoprotein 1, zinc-binding)
- KNOP1 (lysine rich nucleolar protein 1)
- GJB3 (gap junction protein beta 3)
- CAPNS1 (calpain small subunit 1)
- DUSP7 (dual specificity phosphatase 7)
- GMIP (GEM interacting protein)
- DNPH1 (2'-deoxynucleoside 5'-phosphate N-hydrolase 1)
- ERG28 (ergosterol biosynthesis 28 homolog)
- ZNF10 (zinc finger protein 10)
- FEZ2 (fasciculation and elongation protein zeta 2)
- HMBS (hydroxymethylbilane synthase)
- DBP (D-box binding PAR bZIP transcription factor)
- ADCY1 (adenylate cyclase 1)
- ABCG1 (ATP binding cassette subfamily G member 1)
- RXYLT1 (ribitol xylosyltransferase 1)
- CDC16 (cell division cycle 16)
- TMEM109 (transmembrane protein 109)
- ASB8 (ankyrin repeat and SOCS box containing 8)
- CENPC (centromere protein C)
- TPD52L2 (TPD52 like 2)
- CD164 (CD164 molecule)
- DRD1 (dopamine receptor D1)
- ATP6V1D (ATPase H+ transporting V1 subunit D)
- EXT1 (exostosin glycosyltransferase 1)
- GFI1B (growth factor independent 1B transcriptional repressor)
- UBE2L6 (ubiquitin conjugating enzyme E2 L6)
- TM4SF1 (transmembrane 4 L six family member 1)
- RNMT (RNA guanine-7 methyltransferase)

Set: CPC009 A549 24H-BRD-K39829853-10.0
